CPC014 SKB 24H-BRD-K34387287-10.0
Homo sapiens, Enrichr library LINCS L1000 Chem Pert

Set type: genes differentially expressed after treatment with a drug or compound
Resource: https://clue.io/

Up-regulated or higher (51):
- ADD3 (adducin 3)
- ADGRE5 (adhesion G protein-coupled receptor E5)
- AKR1C1 (aldo-keto reductase family 1 member C1)
- ANKRD12 (ankyrin repeat domain 12)
- APOOL (apolipoprotein O like)
- ASMTL (acetylserotonin O-methyltransferase like)
- ATP2B4 (ATPase plasma membrane Ca2+ transporting 4)
- ATXN7L1 (ataxin 7 like 1)
- BATF (basic leucine zipper ATF-like transcription factor)
- BBS9 (Bardet-Biedl syndrome 9)
- BEX4 (brain expressed X-linked 4)
- BIN3 (bridging integrator 3)
- BTBD7 (BTB domain containing 7)
- CACYBP (calcyclin binding protein)
- CASKIN2 (CASK interacting protein 2)
- CBFA2T2 (CBFA2/RUNX1 partner transcriptional co-repressor 2)
- CDK2 (cyclin dependent kinase 2)
- CHIC2 (cysteine rich hydrophobic domain 2)
- CHRDL1 (chordin like 1)
- CLCN7 (Cl-/H+ antiporter 7)
- CLN3 (CLN3 lysosomal/endosomal transmembrane protein, battenin)
- CLN8 (CLN8 transmembrane ER and ERGIC protein)
- CLPX (caseinolytic mitochondrial matrix peptidase chaperone subunit X)
- CNOT6 (CCR4-NOT transcription complex subunit 6)
- COBL (cordon-bleu WH2 repeat protein)
- CRISP3 (cysteine rich secretory protein 3)
- CRK (CRK proto-oncogene, adaptor protein)
- DCAF6 (DDB1 and CUL4 associated factor 6)
- DNAJC9 (DnaJ heat shock protein family (Hsp40) member C9)
- DSG2 (desmoglein 2)
- EAF2 (ELL associated factor 2)
- EIF1B (eukaryotic translation initiation factor 1B)
- FTSJ1 (FtsJ RNA 2'-O-methyltransferase 1)
- G6PC2 (glucose-6-phosphatase catalytic subunit 2)
- GINS1 (GINS complex subunit 1)
- GNAI2 (G protein subunit alpha i2)
- GNB5 (G protein subunit beta 5)
- GPATCH1 (G-patch domain containing 1)
- KDM4A (lysine demethylase 4A)
- LDHC (lactate dehydrogenase C)
- MVB12B (multivesicular body subunit 12B)
- NAXD (NAD(P)HX dehydratase)
- NRF1 (nuclear respiratory factor 1)
- NTRK2 (neurotrophic receptor tyrosine kinase 2)
- NUBP2 (NUBP iron-sulfur cluster assembly factor 2, cytosolic)
- PGAM1 (phosphoglycerate mutase 1)
- PMS2P5 (PMS1 homolog 2, mismatch repair system component pseudogene 5)
- PTK2B (protein tyrosine kinase 2 beta)
- RPL39L (ribosomal protein L39 like)
- SLC27A3 (solute carrier family 27 member 3)
- SPP1 (secreted phosphoprotein 1)

Down-regulated or lower (34):
- GFI1B (growth factor independent 1B transcriptional repressor)
- KIR3DL1 (killer cell immunoglobulin like receptor, three Ig domains and long cytoplasmic tail 1)
- DBR1 (debranching RNA lariats 1)
- ITGA2B (integrin subunit alpha 2b)
- TSEN2 (tRNA splicing endonuclease subunit 2)
- CEACAM5 (CEA cell adhesion molecule 5)
- LIMCH1 (LIM and calponin homology domains 1)
- LHCGR (luteinizing hormone/choriogonadotropin receptor)
- IPO9 (importin 9)
- PEX11A (peroxisomal biogenesis factor 11 alpha)
- ATP6V0A2 (ATPase H+ transporting V0 subunit a2)
- AGER (advanced glycosylation end-product specific receptor)
- DCLK1 (doublecortin like kinase 1)
- CD207 (CD207 molecule)
- C6orf62 (chromosome 6 open reading frame 62)
- CDC16 (cell division cycle 16)
- CCDC92 (coiled-coil domain containing 92)
- KRT85 (keratin 85)
- PIN1 (peptidylprolyl cis/trans isomerase, NIMA-interacting 1)
- ALDOA (aldolase, fructose-bisphosphate A)
- MRPS16 (mitochondrial ribosomal protein S16)
- TM4SF1 (transmembrane 4 L six family member 1)
- WASHC3 (WASH complex subunit 3)
- BMP7 (bone morphogenetic protein 7)
- RETREG2 (reticulophagy regulator family member 2)
- DOCK6 (dedicator of cytokinesis 6)
- ATP2A3 (ATPase sarcoplasmic/endoplasmic reticulum Ca2+ transporting 3)
- NALF2 (NALCN channel auxiliary factor 2)
- DNM1L (dynamin 1L)
- FAM149B1 (family with sequence similarity 149 member B1)
- NUP188 (nucleoporin 188)
- AKR1C3 (aldo-keto reductase family 1 member C3)
- HELLS (helicase, lymphoid specific)
- CLEC1B (C-type lectin domain family 1 member B)
